Organism: Homo sapiens
Source: Enrichr library LINCS L1000 Chem Pert
Set type: genes differentially expressed after treatment with a drug or compound
Resource: https://clue.io/

Up-regulated or higher (130):
- BHLHE40 (basic helix-loop-helix family member e40)
- KLF9 (KLF transcription factor 9)
- TCIM (transcriptional and immune response regulator)
- DNAJB2 (DnaJ heat shock protein family (Hsp40) member B2)
- BIRC3 (baculoviral IAP repeat containing 3)
- PHLDA1 (pleckstrin homology like domain family A member 1)
- RGS1 (regulator of G protein signaling 1)
- PPP1R15A (protein phosphatase 1 regulatory subunit 15A)
- ETS2 (ETS proto-oncogene 2, transcription factor)
- IRS1 (insulin receptor substrate 1)
- C7 (complement C7)
- JUNB (JunB proto-oncogene, AP-1 transcription factor subunit)
- JUN (Jun proto-oncogene, AP-1 transcription factor subunit)
- CXCL8 (C-X-C motif chemokine ligand 8)
- RHOB (ras homolog family member B)
- COL1A1 (collagen type I alpha 1 chain)
- DUSP5 (dual specificity phosphatase 5)
- NR4A3 (nuclear receptor subfamily 4 group A member 3)
- HES1 (hes family bHLH transcription factor 1)
- MCL1 (MCL1 apoptosis regulator, BCL2 family member)
- ZFP36L1 (ZFP36 like 1 zinc finger CCCH-type)
- GPNMB (glycoprotein nmb)
- PICALM (phosphatidylinositol binding clathrin assembly protein)
- AVPI1 (arginine vasopressin induced 1)
- G0S2 (G0/G1 switch 2)
- CDKN1B (cyclin dependent kinase inhibitor 1B)
- CYP1B1 (cytochrome P450 family 1 subfamily B member 1)
- CXCL14 (C-X-C motif chemokine ligand 14)
- KLF10 (KLF transcription factor 10)
- ZNF331 (zinc finger protein 331)
- RGS2 (regulator of G protein signaling 2)
- TIPARP (TCDD inducible poly(ADP-ribose) polymerase)
- LDLR (low density lipoprotein receptor)
- CD24 (CD24 molecule)
- FOSL2 (FOS like 2, AP-1 transcription factor subunit)
- BCL6 (BCL6 transcription repressor)
- SERPINB2 (serpin family B member 2)
- HNRNPDL (heterogeneous nuclear ribonucleoprotein D like)
- PER2 (period circadian regulator 2)
- PTP4A1 (protein tyrosine phosphatase 4A1)
- TSC22D3 (TSC22 domain family member 3)
- ZFP36 (ZFP36 zinc finger CCCH-type)
- NR4A1 (nuclear receptor subfamily 4 group A member 1)
- IFI30 (IFI30 lysosomal thiol reductase)
- KLF2 (KLF transcription factor 2)
- CRISPLD2 (cysteine rich secretory protein LCCL domain containing 2)
- IER3 (immediate early response 3)
- NEAT1 (nuclear paraspeckle assembly transcript 1)
- ADM (adrenomedullin)
- VCAN (versican)
- ATF3 (activating transcription factor 3)
- IL1R1 (interleukin 1 receptor type 1)
- RAD23B (RAD23 nucleotide excision repair protein B)
- KLF6 (KLF transcription factor 6)
- CCNL1 (cyclin L1)
- H2AC6 (H2A clustered histone 6)
- IER2 (immediate early response 2)
- APOLD1 (apolipoprotein L domain containing 1)
- SAT1 (spermidine/spermine N1-acetyltransferase 1)
- JUND (JunD proto-oncogene, AP-1 transcription factor subunit)
- MYC (MYC proto-oncogene, bHLH transcription factor)
- ARID4B (AT-rich interaction domain 4B)
- PER1 (period circadian regulator 1)
- BCL3 (BCL3 transcription coactivator)
- JMJD6 (jumonji domain containing 6, arginine demethylase and lysine hydroxylase)
- DDIT3 (DNA damage inducible transcript 3)
- BTG2 (BTG anti-proliferation factor 2)
- ARL4C (ARF like GTPase 4C)
- TUT7 (terminal uridylyl transferase 7)
- MAFF (MAF bZIP transcription factor F)
- SC5D (sterol-C5-desaturase)
- TOB1 (transducer of ERBB2, 1)
- FOSB (FosB proto-oncogene, AP-1 transcription factor subunit)
- SPRY1 (sprouty RTK signaling antagonist 1)
- LIF (LIF interleukin 6 family cytokine)
- CDKN1A (cyclin dependent kinase inhibitor 1A)
- SERPINF1 (serpin family F member 1)
- INSIG1 (insulin induced gene 1)
- ID1 (inhibitor of DNA binding 1)
- NAMPT (nicotinamide phosphoribosyltransferase)
- SGK1 (serum/glucocorticoid regulated kinase 1)
- TREM1 (triggering receptor expressed on myeloid cells 1)
- GADD45B (growth arrest and DNA damage inducible beta)
- DEPP1 (DEPP autophagy regulator 1)
- EGR3 (early growth response 3)
- GEM (GTP binding protein overexpressed in skeletal muscle)
- TUBB2A (tubulin beta 2A class IIa)
- KLK11 (kallikrein related peptidase 11)
- TAF1D (TATA-box binding protein associated factor, RNA polymerase I subunit D)
- PLPP3 (phospholipid phosphatase 3)
- EGR1 (early growth response 1)
- CXCL2 (C-X-C motif chemokine ligand 2)
- BTG1 (BTG anti-proliferation factor 1)
- GDF15 (growth differentiation factor 15)
- CEMIP2 (cell migration inducing hyaluronidase 2)
- EGR2 (early growth response 2)
- TGIF1 (TGFB induced factor homeobox 1)
- AREG (amphiregulin)
- ACKR3 (atypical chemokine receptor 3)
- IGFBP5 (insulin like growth factor binding protein 5)
- ZFAND5 (zinc finger AN1-type containing 5)
- NR4A2 (nuclear receptor subfamily 4 group A member 2)
- ZNF217 (zinc finger protein 217)
- THBS1 (thrombospondin 1)
- CDH1 (cadherin 1)
- TSC22D1 (TSC22 domain family member 1)
- SDC4 (syndecan 4)
- ADAMTS1 (ADAM metallopeptidase with thrombospondin type 1 motif 1)
- IL1RN (interleukin 1 receptor antagonist)
- KLF4 (KLF transcription factor 4)
- ZFP36L2 (ZFP36 like 2 zinc finger CCCH-type)
- DUSP1 (dual specificity phosphatase 1)
- WSB1 (WD repeat and SOCS box containing 1)
- SIK1 (salt inducible kinase 1)
- FOS (Fos proto-oncogene, AP-1 transcription factor subunit)
- HMOX1 (heme oxygenase 1)
- NFIL3 (nuclear factor, interleukin 3 regulated)
- ZNF586 (zinc finger protein 586)
- DHRS3 (dehydrogenase/reductase 3)
- DDIT4 (DNA damage inducible transcript 4)
- NFKBIA (NFKB inhibitor alpha)
- TNFAIP3 (TNF alpha induced protein 3)
- IL6 (interleukin 6)
- HBEGF (heparin binding EGF like growth factor)
- GADD45A (growth arrest and DNA damage inducible alpha)
- CEBPD (CCAAT enhancer binding protein delta)
- CEBPB (CCAAT enhancer binding protein beta)
- GPX3 (glutathione peroxidase 3)
- COL14A1 (collagen type XIV alpha 1 chain)
- SLC2A3 (solute carrier family 2 member 3)

Down-regulated or lower (72):
- ADCY9 (adenylate cyclase 9)
- ALOX5AP (arachidonate 5-lipoxygenase activating protein)
- ANOS1 (anosmin 1)
- BNIP3L (BCL2 interacting protein 3 like)
- CALM1 (calmodulin 1)
- CBR3 (carbonyl reductase 3)
- CCNE2 (cyclin E2)
- CDH2 (cadherin 2)
- CDK19 (cyclin dependent kinase 19)
- CERK (ceramide kinase)
- CLCA4 (chloride channel accessory 4)
- CLIC5 (CLIC family member 5)
- CX3CR1 (C-X3-C motif chemokine receptor 1)
- CYP4B1 (cytochrome P450 family 4 subfamily B member 1)
- DDX3Y (DEAD-box helicase 3 Y-linked)
- DIO2 (iodothyronine deiodinase 2)
- DKK1 (dickkopf Wnt signaling pathway inhibitor 1)
- DUOX2 (dual oxidase 2)
- ELANE (elastase, neutrophil expressed)
- FABP7 (fatty acid binding protein 7)
- FARP1 (FERM, ARH/RhoGEF and pleckstrin domain protein 1)
- FOLR1 (folate receptor alpha)
- GALNT1 (polypeptide N-acetylgalactosaminyltransferase 1)
- GET1 (guided entry of tail-anchored proteins factor 1)
- GIMAP6 (GTPase, IMAP family member 6)
- GNAL (G protein subunit alpha L)
- GNG11 (G protein subunit gamma 11)
- GRIA2 (glutamate ionotropic receptor AMPA type subunit 2)
- HMGA2 (high mobility group AT-hook 2)
- HMGN3 (high mobility group nucleosomal binding domain 3)
- IGLV3-19 (immunoglobulin lambda variable 3-19)
- KRT20 (keratin 20)
- LAPTM4B (lysosomal protein transmembrane 4 beta)
- LIMCH1 (LIM and calponin homology domains 1)
- LIMS1 (LIM zinc finger domain containing 1)
- LTF (lactotransferrin)
- LXN (latexin)
- MAGED1 (MAGE family member D1)
- MAP3K5 (mitogen-activated protein kinase kinase kinase 5)
- MNDA (myeloid cell nuclear differentiation antigen)
- NETO2 (neuropilin and tolloid like 2)
- NSG1 (neuronal vesicle trafficking associated 1)
- NT5DC2 (5'-nucleotidase domain containing 2)
- PDLIM2 (PDZ and LIM domain 2)
- PHACTR2 (phosphatase and actin regulator 2)
- PLAC8 (placenta associated 8)
- PODXL (podocalyxin like)
- PSCA (prostate stem cell antigen)
- PTP4A2 (protein tyrosine phosphatase 4A2)
- RAB27A (RAB27A, member RAS oncogene family)
- RAB4A (RAB4A, member RAS oncogene family)
- RCN2 (reticulocalbin 2)
- RGS4 (regulator of G protein signaling 4)
- RTN1 (reticulon 1)
- SLC1A1 (solute carrier family 1 member 1)
- SLC26A3 (solute carrier family 26 member 3)
- SLC9D1 (solute carrier family 9 member D1)
- SNX6 (sorting nexin 6)
- SPOCK2 (SPARC (osteonectin), cwcv and kazal like domains proteoglycan 2)
- SYNE3 (spectrin repeat containing nuclear envelope family member 3)
- TBL1X (transducin beta like 1 X-linked)
- TBX2 (T-box transcription factor 2)
- TCF4 (transcription factor 4)
- TCFL5 (transcription factor like 5)
- THAP11 (THAP domain containing 11)
- TMEM158 (transmembrane protein 158)
- TTC3 (tetratricopeptide repeat domain 3)
- UBE2I (ubiquitin conjugating enzyme E2 I)
- UCHL1 (ubiquitin C-terminal hydrolase L1)
- USP7 (ubiquitin specific peptidase 7)
- WSB2 (WD repeat and SOCS box containing 2)
- YWHAB (tyrosine 3-monooxygenase/tryptophan 5-monooxygenase activation protein beta)

Gene list: LJP006 MDAMB231 3H-QL-XII-47-10
